Organism: Homo sapiens
Source: Enrichr library HDSigDB Human 2021
Set type: gene signatures collected for Huntington's disease research
Resource: https://www.hdinhd.org/

Genes (393):
HERC1, TMEM237, SLC23A2, ZFHX4, ANTXR1, MEF2A, ACACB, LRFN5, SLIT1, LRRC4C, SORBS2, BBS9, PIKFYVE, OPHN1, SMG1, WWOX, NCOR1, ARHGEF12, WAC, GPC6, KCNH1, ABHD18, FGFR2, ACTB, PHLPP1,
FNDC3A, CNOT4, USP32, KPNA1, ASIC2, LARP1B, KIAA1217, WDR17, TPD52L1, NR1D2, KDM6A, RALGAPA1, SF3B1, SLC25A12, KMT2C, FAM81A, ZNF407, AFF2, TDRD3, KANSL1, RTN4, LRRTM4, DLG2, LSAMP, BSG,
THSD7B, MYO10, MLLT10, CADM2, OCA2, MEIS2, ERBB4, VPS13A, PTPRK, MAML2, BAD, MON2, TGFBR2, SOX5, STOX2, RALYL, PTPRM, COBLL1, L3MBTL3, PCP4, BIRC6, RPGRIP1L, NOTCH2, LUZP1, EXOC6B,
CACNB4, MYO1E, CHCHD3, KPNA4, GAS7, NPEPPS, HOOK3, FRAS1, TRA2A, ST3GAL5, RORA, ANKRD12, ANKS1B, NBEA, TSC22D1, CYB5B, MBNL1, TSPAN9, NSMCE2, CFAP43, DLG4, PBRM1, CCAR1, THOC2, ASH1L,
CAPRIN1, AIG1, IL1RAPL1, SPPL3, OTUD7B, IFI27, ANKRD17, MSI2, BRINP1, MCU, THADA, NCOA6, OXR1, CATSPERE, PAXBP1, GRAMD1B, SYT1, TTR, ZC3H15, NR2C2, ATP2B1, SRPK2, PHC3, GRID2, VWA3A,
CDC14B, RSU1, DYNLT2, HPCAL1, RUFY3, PLCL1, NCAM2, CEP350, TBCEL, PCDH7, EPHA7, NRG3, MAPK4, PCMTD1, SNAP23, PHLDB2, PDZRN4, TRIO, USP6, ZNF207, STRIP2, PCDH9, RIMS2, ROCK1, UBE2R2,
UNC13B, UBA3, PITPNC1, FBXL17, ROBO2, SPEF2, ZZZ3, IFI27L2, SYT14, CST3, CTNNA2, NFIA, CDC14C, MDGA2, CX3CR1, CA10, APBB2, PNISR, CCDC141, KCTD8, FGF14, SAMD12, GPM6A, RTN1, NUMB,
SPATA13, BTBD10, CCDC148, CSNK1G1, CDR2, MAOB, SPAG16, PRKCA, TASP1, ZCCHC7, PALMD, ROR1, LDLRAD4, CNTNAP2, NBEAL1, ODAD1, CRAMP1, TCF7L2, RERE, SENP7, NOL4, LHFPL6, UBE4A, MITF, GAS6,
ESRRG, WWTR1, CDC42BPA, AGBL4, CTNND2, COL8A1, TTC3, PFKP, GLIS3, EXOC4, ARID5B, SERINC1, TRAF3, DYNC2H1, TAF15, BTBD9, PRDM16, GAB1, PCOLCE2, CCSER1, SMC6, ANO6, LRP1B, EXT1, NTRK2,
HTR2C, OXCT1, CNTN1, NT5C2, DDHD1, SIK3, FMNL2, SLC2A12, PUM1, UBR5, PLSCR4, SLTM, ETFA, CDKAL1, RBFOX1, ABCA4, EFNA5, NCKAP5, RABGAP1L, CHD4, MYRIP, ABHD2, ARL15, CAMK2D, ZFAND3,
LGI1, TENM4, ITSN2, NFASC, AKAP13, ARHGAP18, ATAD2B, HNRNPU, ARMC9, APP, PHF21A, TENM2, BCL2L1, ELOVL6, PRICKLE1, NFIB, PDZRN3, ZNRF3, DDX6, CPE, WLS, DIAPH2, PLEKHA7, STRN3, KCNIP4,
STK39, WHRN, GRM8, ADAR, PCBP3, COL4A5, SRRM2, THSD7A, NRXN1, SYNE1, PPP6R3, WDR20, COL9A3, CCDC191, EIF4G3, SEC22A, PTPRD, DNAH7, PRKG1, DOCK7, NXN, PDS5B, PDGFD, SGCZ, SUSD6,
DLGAP4, FAM110B, STAG1, SAMD4A, PBX3, USP34, ATP2B2, DOCK9, AZIN2, RGL1, KALRN, GRB14, PAM, PIAS1, CLASP2, ATP5F1B, PDZD2, PHF14, SPAG6, BRD1, AAK1, SLC25A36, NKTR, ARIH1, LARGE1,
KLF12, RBM39, NAALADL2, AP1S2, NKAIN2, TULP3, ROBO1, PHF3, STX16, GAPVD1, SYNE2, PWWP2A, KCND2, MYCBP2, ASXL1, PCNX1, HSPA8, TOP1, FHIT, CACNA2D1, NSD1, LYST, GPATCH8, DGKI, THRB,
CCDC136, STAU2, NIPBL, TBC1D9, APOE, PHACTR2, TENM3, NRXN3, THYN1, PLXDC2, CACHD1, TMSB4X, FSD1L, RB1CC1, TMCC1, SLIT2, DLGAP1, LENG8, TP53BP1, RBM14, RBM14-RBM4, ACACA, PPM1E, PACRG, KAT2B,
IFI27L1, COLEC12, ZMYM2, TRPS1, RFX3, GRIA2, RFX7, ZBTB20, TOX, MBNL2, UTY, RNF152, DAPK1, SREK1, ADGRB3, SESN1, TRPM3, CELF2

Gene set: Genes Changed In Secretory Ependymal Cells Of R6/2 Vs WT PMID32681824
Study: PMID:32681824
